Gene set: DYRK3 knockdown 96h PC3
Species: Homo sapiens
Database: Enrichr library L1000 Kinase and GPCR Perturbations
Set type: genes differentially expressed after knockdown, knockout, mutation or overexpression of the named gene
Resource: https://clue.io/

Up-regulated or higher (300):
A4GALT, AAK1, ABCC9, ABI3BP, ACIN1, ACTG1, ADAM22, ADAM3A, ADARB2, ADGB, ADRA1A, ADRA1D, ADRB3, AFF1, AGAP2, AGRP, ALDOA, ALX4, AMELY, AMOT, APC2, ARHGAP28, ASMTL-AS1, ATF5, ATP2B3,
ATP5F1B, ATP8B3, AVPR1A, B4GALT7, BAZ2A, BMP3, BRD1, BRD8, BRDT, BRSK2, BTBD7, C22orf31, C5AR2, CACNA1G, CADM4, CCAR2, CCDC177, CCDC40, CCL24, CCL7, CD4, CDADC1, CDC25B, CDH20, CDK13,
CEP164, CEP250, CFAP74, CFL1, CHRNA4, CHRNB3, CLTB, CNKSR2, CNOT4, COL4A3, COX6C, CRX, CXXC1, CYP2A7P1, CYTH1, DDX28, DECR1, DGCR6L, DHX35, DLGAP2, DLX6, DMPK, DPP6, EEF1A1, EEF1G,
ELOA2, EMX1, ENOPH1, EP300, EPCIP, ESRRB, EXOSC1, F2RL3, FAM182B, FAM215A, FCGR1A, FLJ13224, FOXB1, FRS3, FZD8, GABRG3, GAPDH, GARNL3, GCNT4, GK2, GLRA1, GPR37L1, GPR45, GPR75, GRAP,
GRIK4, GRIP1, GSTCD, GTPBP1, H2AC15, H2AC18, H2AC4, H3-4, H3C1, HCG9, HCN4, HES2, HIF3A, HNRNPA2B1, HOXA6, HOXD12, HP, HS3ST3B1, HSD17B10, HTR7, ICOSLG, IDH1, IFNA1, IGLV6-57, IL23A,
INTS1, IRGC, IST1, KANK1, KCNIP1, KCNJ10, KIF25-AS1, KIR3DX1, KLF17P1, KLHL1, KRTAP2-4, L3MBTL1, LARGE1, LCMT2, LILRB5, LILRP2, LINC00588, LINC01587, LLPH, LOC100130331, LOC100287483, LOC220077, LOC400084, LOC92249, LPAL2,
LY6G5C, MAGEB4, MAP1LC3C, MAPK4, MASP1, MC3R, MERTK, MGAT5, MIP, MIR622, MORC1, MPIG6B, MRPS18C, MT1H, MT1HL1, MT1X, MT2A, MUSK, MYH13, NEU2, NOSIP, NR5A1, NUP50, OLIG2, OMP,
OPRL1, OR7E19P, OSGIN2, P2RX6, PBRM1, PCDHGC3, PDE6A, PDGFB, PDX1, PHLPP1, PIP5K1C, PKD2L2, PKM, PMFBP1, POU3F3, POU3F4, POU4F3, PPIA, PPP1R37, PPP6R2, PPY2P, PRAMEF10, PSMD9, PSME1, PYGO1,
RAB40A, RAB8A, RAD52, RALY, RAPSN, RBFA, RBMXL2, RERE, RFPL1, RGS12, RNF31, RNLS, RPL19, RPL21, RPL23A, RPL27, RPL29, RPL30, RPL34, RPL36A, RPL36AL, RPL37, RPL39, RPL41, RPL8,
RPL9, RPLP0, RPS10, RPS12, RPS13, RPS14, RPS15A, RPS18, RPS23, RPS25, RPS27, RPS28, RPS2P45, RPS4Y1, RPSA, RS1, SAFB, SAFB2, SARDH, SBNO1, SCNN1D, SDAD1, SENP5, SH3BGRL3, SH3BP2,
SHANK1, SIGLEC8, SIK2, SLC25A6, SLC26A1, SLC52A1, SLITRK2, SLITRK3, SMIM2, SNTB2, SNTG2, SOX1, SOX30, SPATA1, SPATA31C2, SPP1, SSTR5, SUPT20H, SYCE1L, SYN3, TECPR2, TERF2IP, THPO, TIMP1, TMSB10,
TNNI3K, TNP2, TP53AIP1, TPT1, TRD, TRPC3, TRPC7, TSKS, TSSK1B, TTC38, TUBA1B, TUBA1C, TUBB7P, UBA52, UBC, UBR4, UBXN1, URB1, USP22, VENTXP1, ZCCHC14, ZNF549, ZNF81, ZPR1P1, ZSCAN12

Down-regulated or lower (300):
ABCB9 ABI2 ACAA2 ADAM20 ADAM5 ADCYAP1R1 ADGRV1 ADI1 ADM2 AKIRIN2-AS1 ALKBH4 ALLC ANAPC13 ANXA2P3 AOC2 AOC4P AP3B1 APOL5 ARL2BP ARPC2 ASCC3 ATP6V1D AVPR1B B3GNT4 BCKDHA
BMP5 BMP8A BNIP1 BNIP3 BRD7P3 BTNL2 BTRC C3orf36 C6orf15 CADPS CAMKV CAPN11 CASR CAT CBL CD8B CDK7 CDKN2A CHM CIB2 CNDP2 CNR2 COL19A1 COLQ CRYGD
CTIF CYP3A43 DCTD DGCR5 DHRS7 DMC1 DPY19L1P1 DRD2 DRD3 DRG2 DSTYK DYRK3 EBP ECE2 ECEL1 EDA EIF4E2 EIF4EBP1 ERCC4 EXTL1 FAM162A FAM224A FDFT1 FDPS FGF16
FGF23 FLT1 FOXN1 FSTL4 GAS8-AS1 GATA4 GET1 GGTLC2 GID4 GJB4 GJD2 GNAT1 GNG4 GNPDA1 GNRHR GP6 GPR21 GSK3A GTF3C2 GUCA1B H2BC13 H2BC15 HACL2 HAUS5 HECW1
HOXB9 HRH3 HROB HTR1E IFNA10 IFNA16 IFNA17 IFNA2 IFNA21 IFT46 IKZF2 IL19 IL2 IL36A INO80D INSRR INVS IPO9 IRAK4 IRS4 ITGB3 KCNA4 KCNAB3 KCNC4 KCNK7
KCNQ1 KIR2DL2 KIR2DS2 KIR2DS5 KIR3DL1 KIR3DL3 KLHL12 KLHL20 KREMEN2 KRT18 KRT19P2 KRT32 KRT84 KRTAP5-9 KSR1 LCOR LCT LOC100131298 LOC729164 LOC80054 LPCAT3 LRRC75B LRRN2 MAP3K19 MAPRE3
MCPH1 MED6 MEPE MICU1 MPL MSH3 MTFR1 MUC8 MVK NAA80 NCR3 NHEJ1 NHLH1 NIN NOX3 NPFFR1 NPR2 NPY6RP NR2F6 NR6A1 NUBPL NUDT7 OPRM1 OR12D2 OR12D3
OR1D2 OR1E1 OR1G1 OR2J2 OR2S2 OR3A1 OR52A1 OR7A17 PAK1 PAX4 PBOV1 PDE1C PDZD7 PEAK1 PEX11A PFKFB4 PGPEP1 PHAF1 PIGC PIGH PIGO PIN1P1 PLA2G2F PLA2R1 PLCB2
PLEKHG6 POLR1F PPARG PRAMEF12 PREX2 PRKAA2 PROP1 PRPS1L1 PRR34 PRSS1 QPCTL RAB31 RAN RANBP17 RAP1GDS1 RARG RGS7 RGSL1 RHO RPS3A RPS4X RPS6 RPS6KA6 RPS7 RTEL1
RTN4 S100A13 S100G SEMA4F SF3A1 SFT2D2 SH3BP1 SHOX SLC18A1 SLC25A40 SLC25A5 SLC35B1 SLC4A5 SLC5A5 SLC66A1 SLC66A3 SLIT3 SNRNP200 SNX13 SNX29 SPRYD7 SPTBN4 SQLE SRP72 ST3GAL4
ST7L STOML1 STRN SUMO4 SYT2 TAAR3P TACR1 TAF6L TAS2R13 TAS2R7 TBC1D22A TBCE TBXA2R TCP11L1 TFDP3 THOC5 TIAM1 TIMELESS TM9SF3 TMC7 TMCO1 TMEM109 TNK1 TNN TPI1
TSPY1 TUB UBB ULBP1 ULK4 USP32 USP49 VAMP4 VDR VPS26C WNT8B XCR1 XIST XPNPEP1 YIF1B YIPF4 YY2 ZBTB7B ZFP64 ZNF324B ZNF343 ZNF460 ZNF471 ZNF550 ZNF8
